Organism: Homo sapiens
Source: Harmonizome dataset Tahoe Therapeutics Tahoe 100M Perturbation Atlas
Set type: drug perturbation
Association: gene-drug perturbation associations by differential expression of gene following drug perturbation
Measurement: gene expression by RNA-seq

Increased expression (66):
SLTM MDM2 HSP90AB1 ROBO2 ZBTB20 GRAMD1B TANC2 PPP3CA ZFAND3 TNS3 EIF4G2 NFKBIA DOCK5 EEF2 EGFR JMJD1C HIVEP2 ASPH ARIH1 AKAP9 PTPRG RPS16 ANXA2 EEF1A1 MARCKS
BCAR3 CD55 ZEB1 SPAG9 DSCAM HNRNPU AKAP12 EIF1 UBE2E2 SFTPA2 DCBLD2 DNAJC5 ITGA2 RPL35A PTK2 TULP4 HSP90AA1 PABPC1 LMO7 FTL AGAP1 FNDC3B MKLN1 P4HB STC1
SBF2 KTN1 RPLP0 HERC4 CD44 RPS12 MYO1E RPS24 MON2 ASH1L ITGB1 PDE4D SDC4 NFAT5 RPS8 DST

Decreased expression (62):
- GAPDH (glyceraldehyde-3-phosphate dehydrogenase)
- FN1 (fibronectin 1)
- EXT1 (exostosin glycosyltransferase 1)
- TRIO (trio Rho guanine nucleotide exchange factor)
- NDRG1 (N-myc downstream regulated 1)
- MT2A (metallothionein 2A)
- TPT1 (tumor protein, translationally-controlled 1)
- HMGA2 (high mobility group AT-hook 2)
- VIM (vimentin)
- TMSB10 (thymosin beta 10)
- PARD3 (par-3 family cell polarity regulator)
- LDHA (lactate dehydrogenase A)
- NALF1 (NALCN channel auxiliary factor 1)
- IGFBP3 (insulin like growth factor binding protein 3)
- RPL12 (ribosomal protein L12)
- PTGS2 (prostaglandin-endoperoxide synthase 2)
- EFNA5 (ephrin A5)
- PSD3 (pleckstrin and Sec7 domain containing 3)
- CDH13 (cadherin 13)
- MAML3 (mastermind like transcriptional coactivator 3)
- MYOF (myoferlin)
- PLOD2 (procollagen-lysine,2-oxoglutarate 5-dioxygenase 2)
- IMMP2L (inner mitochondrial membrane peptidase subunit 2)
- ERO1A (endoplasmic reticulum oxidoreductase 1 alpha)
- RABGEF1 (RAB guanine nucleotide exchange factor 1)
- RPL23 (ribosomal protein L23)
- COL6A3 (collagen type VI alpha 3 chain)
- SMYD3 (SET and MYND domain containing 3)
- ENO1 (enolase 1)
- THSD4 (thrombospondin type 1 domain containing 4)
- SAMD4A (sterile alpha motif domain containing 4A)
- PDE3A (phosphodiesterase 3A)
- WSB1 (WD repeat and SOCS box containing 1)
- ATP2B1 (ATPase plasma membrane Ca2+ transporting 1)
- PGK1 (phosphoglycerate kinase 1)
- PALM2AKAP2 (PALM2 and AKAP2 fusion)
- MED13L (mediator complex subunit 13L)
- CTNNA1 (catenin alpha 1)
- NPAS2 (neuronal PAS domain protein 2)
- INHBA (inhibin subunit beta A)
- KMT2E (lysine methyltransferase 2E (inactive))
- NAV2 (neuron navigator 2)
- RPL19 (ribosomal protein L19)
- LIMS1 (LIM zinc finger domain containing 1)
- COL6A1 (collagen type VI alpha 1 chain)
- IGFBP5 (insulin like growth factor binding protein 5)
- PDLIM5 (PDZ and LIM domain 5)
- PITPNC1 (phosphatidylinositol transfer protein cytoplasmic 1)
- PDE10A (phosphodiesterase 10A)
- GBE1 (1,4-alpha-glucan branching enzyme 1)
- SEMA3A (semaphorin 3A)
- IGF2 (insulin like growth factor 2)
- GPC6 (glypican 6)
- OGA (O-GlcNAcase)
- MAGI2 (membrane associated guanylate kinase, WW and PDZ domain containing 2)
- MMAB (metabolism of cobalamin associated B)
- ESYT2 (extended synaptotagmin 2)
- B2M (beta-2-microglobulin)
- DPP10 (dipeptidyl peptidase like 10)
- HSP90B1 (heat shock protein 90 beta family member 1)
- RPS6 (ribosomal protein S6)
- PTMA (prothymosin alpha)

Set: Mitoxantrone (dihydrochloride)_NCI-H596
Mitoxantrone (dihydrochloride) perturbation in NCI-H596 cell line (Tahoe Therapeutics)
